Organism: Mus musculus
Source: Enrichr library HDSigDB Mouse 2021
Set type: gene signatures collected for Huntington's disease research
Resource: https://www.hdinhd.org/

Genes (259):
Aasdhppt, Actr10, Actr2, Actr6, Acyp2, Ak6, Akap11, Alas1, Amph, Ankrd46, Apba1, Apoo, Atp2a2, Atp2b2, Atp5pb, Atp6ap2, Atp6v1a, Atp6v1b2, Atp6v1c1, Atp6v1d, Atp6v1g2, Atxn10, Azin1, B4galt6, Bcas2,
Bex3, Bex6, C1qbp, Cacna2d1, Cacna2d3, Calm1, Calm2, Calm3, Cand1, Caprin1, Capza2, Ccdc91, Ccnc, Ccser2, Cd200, Cdc42, Cdc50a, Chchd2, Chgb, Cltc, Cmpk1, Cntn1, Commd10, Cops3, Cops4,
Cops5, Cox4i1, Cox5a, Cox6c, Coxfa4, Csnk1g3, Cycs, Dcph1, Ddx1, Ddx3x, Ddx3y, Dennd5b, Dlat, Dld, Dnajb6, Dnm1l, Dr1, Dstn, Dync1i1, Dync1li1, Dynlt3, Eef1e1, Eid1, Elovl4, Epb41l3,
Fam3c, Far2, Fbxo9, Fgf12, G3bp2, Gabarapl2, Gabrg2, Gdap1, Get1, Gfpt1, Ggh, Ghitm, Glod4, Glrb, Gls, Got1, Gprasp1, Grin2a, Gucy1b1, Hdgfl3, Higd1a, Hint1, Hnrnpa0, Hspa12a, Iars2,
Idh3a, Immt, Isca1, Iscu, Itfg1, Kcnv1, Kifap3, Kifbp, Lamtor3, Ldha, Ldhb, Lrpprc, Mad2l1, Maml1, Map2k1, Mcts1, Mdh1, Mdh2, Meaf6, Mfsd6, Mgst3, Mllt11, Mmadhc, Moap1, Mpc2,
Mrpl15, Mrpl3, Mrps33, Msh2, Mtx2, Nap1l2, Nap1l3, Napg, Nbea, Ndel1, Ndfip1, Ndrg3, Ndufa5, Ndufa9, Ndufab1, Ndufaf4, Ndufb5, Ndufc2, Ndufs2, Ndufs3, Ndufs4, Ndufs5, Ndufv2, Necap1, Nnt,
Nptn, Nrbf2, Nrxn1, Nsf, Nsg1, Nudt21, Oat, Ola1, Pafah1b1, Pcmt1, Pex11b, Pfkm, Pfn2, Pink1, Pnma1, Pnma2, Ppia, Ppp1r2, Ppp2ca, Ppp3cb, Prdx3, Prepl, Prkar1a, Prr14, Psma1,
Psmc5, Psmc6, Psmd1, Psmd6, Psme3, Pts, Rab11a, Rab1a, Rab6a, Ralb, Rap1gds1, Rcn2, Rheb, Rims1, Rnf11, Rnf14, Rpap3, Rprd1a, Rraga, Rsl24d1, Rtca, Rtn4, Saraf, Scg5, Sec23a,
Selenot, Serinc1, Serpini1, Skp1, Slbp, Slc1a1, Slc25a3, Slc25a32, Slc25a4, Slc25a46, Slc25a5, Slc30a9, Smap1, Smyd3, Snap25, Snx2, Sod1, Srpk2, Star, Stmn2, Strap, Sucla2, Sumo3, Taf9, Tasp1,
Tbc1d9, Timm17a, Tm2d3, Tm9sf2, Tmem126b, Tmem14a, Tmem35a, Tmem70, Tmx4, Tomm20, Tpd52, Tsnax, Tspyl5, Ttc19, Txndc9, Ubb, Ubc, Ube2e3, Ube2k, Ube2n, Ube2v2, Uchl5, Ugp2, Uqcrc2, Uqcrfs1,
Vdac1, Vdac2, Wsb2, Xk, Xrcc5, Ypel5, Ywhab, Zfand1, Znhit3

Gene set: Neuron Gene Module M11 From Human Brain PMID20616000
Study: PMID:20616000
